Organism: Homo sapiens
Source: Harmonizome dataset LINCS L1000 CMAP Chemical Perturbation Consensus Signatures
Set type: small molecule perturbation
Association: gene-small molecule associations by differential expression of gene following small molecule perturbation
Measurement: gene expression by L1000 assay

Increased expression (207):
NUCB2, TMCO1, EMP2, FCGR2B, BIRC3, RBX1, SYK, SSX7, EMC7, NDUFA6, ADORA3, CASQ1, LSM3, SIGLEC7, GLRX, TLR2, FRMD4A, FCGR2A, JAKMIP2, ME1, PPT1, ASB7, SGPP1, SNX29, ZMYM5,
SAP30, SAR1B, COX7B, GTF2A2, FDFT1, TMED10, MAOA, NDUFB1, EAF2, CD55, CD1A, TLR5, LONRF3, UQCRQ, CRELD2, TMEM59, EIF2S2, MGST2, CATSPERB, PFDN2, MS4A6A, PRAMEF11, SSR4, TM6SF1, TLR7,
FAM163A, ZNHIT3, UBR7, GK3, PSMC1, KCNA2, GPR75, PSMA6, MYBPC1, PIGH, FCF1, PACC1, CD86, CNIH4, CCT5, CALU, COXFA4, SSR1, PSMA3, RNFT1, CYB5R4, PSMC2, R3HCC1L, NDUFA1, UBE2A,
CCRL2, ADCYAP1R1, ERO1B, PRKG2, NT5C3A, NPY6RP, YY1, UQCR10, MFSD1, CLEC7A, AK2, STMN1, CREM, SYNGR2, LY96, CALCOCO2, PHEX, WIF1, ADI1, TOB1, GPC5, SLC35B1, ITGB1BP1, ADAP2, CTLA4,
GABARAPL2, SF3B5, PTPN22, SLC16A10, CENPU, DCAF4, COX5B, CLIC4, UFD1, COMMD3, SLC31A2, PSMD6, CCDC7, ENOPH1, CIITA, NDUFB4, LPXN, AMPD3, NANS, PTPRB, APOBEC2, ATG16L1, MYOC, LINS1, SLC6A14,
CAB39, ACTN2, UTP6, TMEM242, TMEM70, OLR1, PTTG1IP, HLA-DMB, PTP4A1, DHX40, HSBP1, ATP8B4, COPS4, MYOZ2, DRG1, TSPYL1, COX17, CDKL2, CLEC4A, TLR1, PEX3, PHOX2B, CNGB3, POM121L2, EEF1AKMT3,
RNASE6, SLC46A3, ALDH5A1, ENY2, MRPL33, POP4, EOLA2-DT, DHRS7, LINC03124, FAABTP, SELENOT, ABCA12, PRIM2, RPA3, SMIM14, CD1B, ART3, NGLY1, PEX7, ERP44, TSG101, NDUFAB1, PTPRO, EIF1B, PPP2CA,
CCDC30, CBFB, TTC13, IL37, EMILIN2, SRP9, FKBP3, TAF12, SIVA1, ZNF557, TSPO, ITFG1, MRPL40, ACSF2, PRPF18, FKBP15, PGRMC1, LY86, CHPT1, SIGLEC1, ARPC3, SNAP23, SPCS1, DDT, CR2,
PNP, OR1A1, LILRB4, ABHD3, CCDC28A, NDUFB3, ZNF484

Decreased expression (199):
PAFAH1B1, COL5A1, B4GALT5, ITSN1, PHB2, DALRD3, ARHGAP35, ATP5F1D, SMG6, COL18A1, OGDHL, PEX14, COL16A1, ZNF282, GRK6, CDO1, F2, SOX13, MSL1, SLC22A17, H6PD, VPS51, OPA3, ELAC2, CLUH,
SHISAL1, EGLN2, RHOB, PRKD2, BHMT2, ZDHHC18, SERPINC1, NDUFV1, IRF3, VEGFB, CTIF, SMARCD1, TINAGL1, ZYX, CHRD, LDLRAP1, SULT2A1, EPHB4, DHRS1, EDNRA, SERPIND1, TRIM28, STAT6, ITIH2, CIC,
AHSG, EXOC2, DIXDC1, DHX30, CTDNEP1, SLC22A7, MAP2K2, EGFL7, MTTP, COL1A1, DBN1, KCTD15, BAAT, NR1I2, LRRC32, PDS5B, KLF7, CBLN1, ERICH1, C11orf24, STRN4, PPP2R1A, SH3GL2, PRKCSH, SOX12,
FLOT2, ARHGAP6, PIP5K1C, RNF31, C9, KRT6A, BICRA, CCDC9, APOC3, SLC2A2, KIF3B, BRMS1, ZNF423, THPO, F9, CYP3A4, DDX54, RGN, FAT2, MFN2, DLGAP4, DENND5B, APBB1, PDGFRB, CNOT3,
FAM168B, EEF2, IL22, MIR124-1HG, FBXW4, PRICKLE3, KCND3, GLDC, KDELR1, NHLH2, PPRC1, PDLIM7, B4GALT2, IL12RB2, RPS14, PFN1, TARS2, CORO2B, CAVIN3, LIPC, APOA2, CAVIN1, ZNF580, STK11, ADGRG3,
JUND, ERBB2, DHX34, PARP3, FGF7, SOX15, TTR, ABCA2, CXXC1, BRD9, NID1, NKX2-8, CAPN15, LTA, SOX2, MAP3K6, WNT2B, GNB1, FTL, EXTL3, THY1, VAX2, TRIM58, UGT2B4, USP22,
DMTN, RPS15, GTF2IRD1, VARS1, RNF2, LRP3, SF3B4, SLC35C1, SCGN, NMT1, ASGR1, COL4A1, NELFB, LRP1, ORM1, SNRNP70, MLXIPL, INTS11, ADAMTS2, A1CF, USP19, TLE2, RNF187, TMEM121, PALM,
F2R, DAPK3, POLD2, TLE1, UBTF, PRAF2, KRT14, CCN4, MFAP2, ABL1, MINK1, AGT, ZNF574, WRAP53, ALAS2, ADD2, PKP3, PLCH2, TBC1D10B, GAREM1, TRIM29, VRK3, CCS, P3H1

Set: BRD-K75588273
